Organism: Homo sapiens
Source: Enrichr library LINCS L1000 Chem Pert
Set type: genes differentially expressed after treatment with a drug or compound
Resource: https://clue.io/

Up-regulated or higher (37):
- ADAR (adenosine deaminase RNA specific)
- AFF1 (ALF transcription elongation factor 1)
- AICDA (activation induced cytidine deaminase)
- APOBEC3A (apolipoprotein B mRNA editing enzyme catalytic subunit 3A)
- AQP1 (aquaporin 1 (Colton blood group))
- C6orf62 (chromosome 6 open reading frame 62)
- CANT1 (calcium activated nucleotidase 1)
- CD40 (CD40 molecule)
- CD84 (CD84 molecule)
- CHAT (choline O-acetyltransferase)
- CNOT4 (CCR4-NOT transcription complex subunit 4)
- COL4A3 (collagen type IV alpha 3 chain)
- CTAG2 (cancer/testis antigen 2)
- CYP51A1 (cytochrome P450 family 51 subfamily A member 1)
- CYSLTR1 (cysteinyl leukotriene receptor 1)
- DDX18 (DEAD-box helicase 18)
- DDX28 (DEAD-box helicase 28)
- FAM149B1 (family with sequence similarity 149 member B1)
- FRZB (frizzled related protein)
- GFAP (glial fibrillary acidic protein)
- GRIN1 (glutamate ionotropic receptor NMDA type subunit 1)
- HSPH1 (heat shock protein family H (Hsp110) member 1)
- IGHM (immunoglobulin heavy constant mu)
- ITCH (itchy E3 ubiquitin protein ligase)
- KRIT1 (KRIT1 ankyrin repeat containing)
- MAB21L1 (mab-21 like 1)
- NRSN2 (neurensin 2)
- NRTN (neurturin)
- PGRMC1 (progesterone receptor membrane component 1)
- PHGDH (phosphoglycerate dehydrogenase)
- PIP4K2A (phosphatidylinositol-5-phosphate 4-kinase type 2 alpha)
- PRPF18 (pre-mRNA processing factor 18)
- RAD50 (RAD50 double strand break repair protein)
- TADA3 (transcriptional adaptor 3)
- TBXA2R (thromboxane A2 receptor)
- TWF2 (twinfilin actin binding protein 2)
- ZNF148 (zinc finger protein 148)

Down-regulated or lower (45):
TEFM, CLOCK, ZNF821, HHLA1, CCDC81, NOS2, HAUS6, DPYS, TAFAZZIN, CFAP298, FOXO4, NOTCH2, CDKN2D, MVB12B, CD8B, RAB27A, PPIA, IGFBP2, GNAO1, PRR16, ANK2, NPHS2, AMACR, AKT1, PDIA6,
GAPDH, NRCAM, THAP11, CDH6, NPHS1, BLK, PLEKHH3, ALDH3B1, ERBB2, IGFALS, ASPH, ZNF83, DPT, PTMA, NR4A2, WIPI1, FTSJ1, TESK1, GAS8-AS1, PRKAG2

Gene set: CPC012 SKB 24H-ossk 645683-10.0
